HEXA
Homo sapiens, Harmonizome dataset LINCS L1000 CMAP CRISPR Knockout Consensus Signatures

hexosaminidase A (alpha polypeptide). This gene encodes the alpha subunit of the lysosomal enzyme beta-hexosaminidase that, together with the cofactor GM2 activator protein, catalyzes the degradation of the ganglioside GM2, and other molecules containing terminal N-acetyl hexosamines. Beta-hexosaminidase is composed of two subunits, alpha and beta, which are encoded by separate genes. Both beta-hexosaminidase alpha and beta subunits are members of family 20 of glycosyl hydrolases. Mutations in the alpha or beta subunit genes lead to an accumulation of GM2 ganglioside in neurons and neurodegenerative disorders termed the GM2 gangliosidoses. Alpha subunit gene mutations lead to Tay-Sachs disease (GM2-gangliosidosis type I). [provided by RefSeq, Jul 2009] (NCBI Entrez Gene Database, 3073)

Link: https://ncbi.nlm.nih.gov/gene/3073
Set type: gene perturbation
Association: gene-gene associations by differential expression of gene A following perturbation of gene B
Measurement: gene expression by L1000 assay

Increased expression (249):
CA2, XIC, CLU, FIS1, DNAJA3, RB1, SLC39A14, SFRP1, MT1E, HMGCS2, PCNA, GBA1LP, XPO7, CXCL12, CD14, DSE, COQ8A, ANPEP, CHP1, PCK1, UGT2B28, ADIRF, VSIG4, NOTCH2, PBK,
CFH, IGFBP4, PXDN, MS4A4A, KIF1B, CD163, ADH1C, AHNAK, VCAM1, EHHADH, TM4SF4, TLR4, DMXL2, AZGP1, MELK, CST3, AEBP1, NUSAP1, HSD17B2, C6, EMP3, CFHR2, PLA2G2A, MAP7, MT1M,
MFAP2, KIF20A, TNFAIP2, NEAT1, C1QA, CXCL9, C1QB, SOD2, FGL2, RNASE1, TXNIP, TGFBR2, CYP2C9, UGT2B15, MAFB, PRDX2, CDO1, VNN1, ZWINT, SLC4A4, SERPING1, CDC42, MS4A6A, CENPE, MTHFD1,
STOML2, CCL8, ABCD3, SAMSN1, ALDH1A1, RXRA, AMDHD2, CSF2RB, ASPM, IQGAP2, SEMA6A, DAPK1, ANXA10, CCP110, ZMIZ1, FHL1, UGT2B4, ADAM28, APMAP, LGALS4, TMT1A, NFKBIE, EFEMP1, FPR1, SPON1,
ADAMDEC1, RAD23B, HACD3, SLC38A4, PON1, MCM7, AP1S1, HPX, SLC46A3, SRSF1, BTBD3, PRC1, SLC39A6, CDC20, CYP2E1, TBXAS1, RIN2, CILP, FBN1, NNMT, NOTCH2NLA, HHEX, CROCCP2, MT1G, CENPX,
OIP5, PPP1CC, LEPR, SLC1A3, CLC, CEP55, KCTD3, HMMR, PI3, IL7, MFAP5, SHLD2, ADH1B, ACSL1, FCGR2B, DUT, DLGAP5, RARRES1, ARG1, EREG, NR1H3, CFHR4, DEPP1, SNRPB, MT1F,
CTBP2, CAV2, APCS, TYMS, DEK, CYP2C18, ELP5, WDR19, RPL10, GRAMD2B, GFPT2, CDCA4, CRP, ABCA8, HPR, C8G, TTK, EPHX2, ADAMTS5, ZW10, CDK5R1, NT5DC2, TMEM106C, PDK4, CDKN2C,
MKKS, SACS, MED1, AKR1B10, SLC37A4, CNOT7, EIF3B, TMEM176B, C9, C3AR1, CYP2C8, LUC7L3, PLXNC1, DAAM2, F13B, F13A1, PMP22, PSRC1, ITIH3, GPX3, GRAMD4, PEX3, C1R, CBX1, ADH1A,
CPVL, NHERF1, S100A9, TMCO6, TFEC, MGAT4B, FCGR2A, DHX15, HSPA4L, CAV1, IL1R2, MLXIP, KIF23, CGA, DPYD, TLR1, DCXR, DYNLT1, PCLAF, STK10, DTYMK, MECOM, GDE1, GATA2, MRPS30,
NCAPD3, CYP3A4, XPNPEP1, PURA, PLK1, MARCHF1, MTAP, AQP1, MCM6, IL10RA, CASP1, SORD, MARCKS, FCER1A, UAP1, FCGR3B, NAT1, SLA, SLC25A15, ABLIM3, KCTD5, APOC3, FUT9, SLC43A3

Decreased expression (250):
GNAS, RPS4Y1, PCP4, CYP4B1, AQP3, KDM5D, LBH, NEDD9, INAVA, CEACAM5, DLK1, TLCD3A, DKK1, LAMP3, SFTPA2, COCH, BAMBI, MEF2C, EIF1AY, WIF1, TACSTD2, FOLR1, MDK, GPRC5A, CADM1,
RRAGD, ATF3, HS2ST1, SFTPB, SCNN1A, NEBL, HOPX, PRAME, PRUNE2, SLC47A1, ATP5F1E, SCGB2A1, TFPI2, RGCC, CCL20, IFI27, DDX3Y, MARCKSL1, CXCL8, ADGRG2, CHMP4A, CTSH, SCGB1A1, MX1, ACTA2,
PPP1R15A, FGG, MAP2K6, EGFL6, TBX2, SERPINI1, CXCL14, DEGS1, HOMER1, PLLP, HDAC9, POSTN, ARMCX3, NPEPL1, CAPN3, ANK3, SFTPC, USP18, GPNMB, KYNU, CLDN10, NVL, NFATC3, TNNC1, IFI44L,
CEMIP, MSLN, UCP2, ALDH5A1, KRT15, CDKN1A, SAT1, COL5A2, MEN1, GPX7, QPCT, TUBB2B, UCHL1, MUC5B, MMP10, INHBA, SLC35E3, TUBA1A, CTSV, ELF3, IFIT1, GNG11, ITM2A, RGS4, DKK3,
NIBAN1, CD52, ECM1, IGFBP5, LCK, TUBA4A, SLC39A8, SLC7A11, MVP, PODXL, SLC39A4, GALC, FLRT3, CRABP1, GADD45A, OAS1, KRT13, CEACAM6, KCNJ16, RNASET2, LIMCH1, EIF2S3, ADM, IFI6, TM4SF1,
TESC, CMAHP, SPOCK2, IFI44, CLIC5, SCGB1D2, CD55, PNMA2, AFP, A2M, TPPP3, SFTPD, ISG15, MSMO1, ALCAM, DDIT3, DUSP10, PMAIP1, SEMA3B, PTN, SORBS2, DACH1, EDN1, ISG20, FOSB,
CXADR, CHAC1, SERPINA1, KCNJ2, CCN2, PLA1A, HSPH1, SPARC, SH3YL1, PRPF4, LIF, TMEM268, USP9Y, CCNI, CDH6, PDZK1IP1, FBXW7, COL6A3, AGR2, WFDC1, SERPINH1, SV2A, ALDH3A2, ADI1, LRP4,
ASS1, S100A2, KRT23, DNAJC12, PLEKHB1, LCN2, CRYM, SEL1L3, RCAN1, RAP1B, MAGEA3, KCNJ15, BPIFA1, TACC2, NID1, RORA, SEZ6L2, PHYH, NDUFB1, AGTPBP1, LY75, IL1RN, MAP1B, CD200, SLC2A3,
CHKB, RRAS2, OSBPL8, TICAM1, DPEP1, OSBPL2, PRKCB, TUBB2A, YBX3, SLC6A14, IKZF1, SLC34A2, DMBT1, TGFA, ARHGAP15, ZMAT3, SERPINB9, SERPINB2, P4HA2, LGALS13, FEZ1, KRT5, JUND, KCNS3, ALDH3B1,
ARMCX6, EYA2, MAGEA12, MXRA7, KRT19, RIT1, PLIN3, GPC3, GREB1, PLAAT4, UPK1B, LDB2, NPTXR, HACD1, MYO6, MKNK2, MLLT11, RPS27L, DUOX1, WDR26, SLCO3A1, NKX2-1, MAST4, ZNF195, VGF
